Organism: Homo sapiens
Source: Harmonizome dataset Tahoe Therapeutics Tahoe 100M Perturbation Atlas
Set type: drug perturbation
Association: gene-drug perturbation associations by differential expression of gene following drug perturbation
Measurement: gene expression by RNA-seq

Increased expression (100):
- PDE10A (phosphodiesterase 10A)
- PTMA (prothymosin alpha)
- TOP2A (DNA topoisomerase II alpha)
- PEG10 (paternally expressed 10)
- CENPF (centromere protein F)
- SINHCAF (SIN3-HDAC complex associated factor)
- ZNF292 (zinc finger protein 292)
- GAPDH (glyceraldehyde-3-phosphate dehydrogenase)
- CALCA (calcitonin related polypeptide alpha)
- NAMPT (nicotinamide phosphoribosyltransferase)
- G2E3 (G2/M-phase specific E3 ubiquitin protein ligase)
- HSP90AA1 (heat shock protein 90 alpha family class A member 1)
- SLC7A2 (solute carrier family 7 member 2)
- MIS18BP1 (MIS18 binding protein 1)
- CTNNA1 (catenin alpha 1)
- TENM1 (teneurin transmembrane protein 1)
- NFIA (nuclear factor I A)
- REV3L (REV3 like, DNA directed polymerase zeta catalytic subunit)
- RTN4 (reticulon 4)
- H1-0 (H1.0 linker histone)
- XPO1 (exportin 1)
- FTL (ferritin light chain)
- SASH1 (SAM and SH3 domain containing 1)
- NIPSNAP2 (nipsnap homolog 2)
- NUCKS1 (nuclear casein kinase and cyclin dependent kinase substrate 1)
- PCCA (propionyl-CoA carboxylase subunit alpha)
- NUF2 (NUF2 component of NDC80 kinetochore complex)
- MKI67 (marker of proliferation Ki-67)
- NAP1L1 (nucleosome assembly protein 1 like 1)
- ENO1 (enolase 1)
- MATR3 (matrin 3)
- NCOR1 (nuclear receptor corepressor 1)
- FCHSD2 (FCH and double SH3 domains 2)
- UBR5 (ubiquitin protein ligase E3 component n-recognin 5)
- RAD21 (RAD21 cohesin complex component)
- PLOD2 (procollagen-lysine,2-oxoglutarate 5-dioxygenase 2)
- KTN1 (kinectin 1)
- PABPC1 (poly(A) binding protein cytoplasmic 1)
- EIF4A1 (eukaryotic translation initiation factor 4A1)
- PUM2 (pumilio RNA binding family member 2)
- CDH12 (cadherin 12)
- IRS2 (insulin receptor substrate 2)
- GPCPD1 (glycerophosphocholine phosphodiesterase 1)
- TPX2 (TPX2 microtubule nucleation factor)
- KDM3A (lysine demethylase 3A)
- ATP5F1B (ATP synthase F1 subunit beta)
- CKAP5 (cytoskeleton associated protein 5)
- FAM13A (family with sequence similarity 13 member A)
- SMOC1 (SPARC related modular calcium binding 1)
- PPME1 (protein phosphatase methylesterase 1)
- LCORL (ligand dependent nuclear receptor corepressor like)
- ECT2 (epithelial cell transforming 2)
- STMN1 (stathmin 1)
- P4HA1 (prolyl 4-hydroxylase subunit alpha 1)
- RPS21 (ribosomal protein S21)
- TPD52 (tumor protein D52)
- LIFR (LIF receptor subunit alpha)
- PPP2R2A (protein phosphatase 2 regulatory subunit Balpha)
- KANTR (KANTR integral membrane protein)
- FOXN3 (forkhead box N3)
- MAP4K5 (mitogen-activated protein kinase kinase kinase kinase 5)
- TOP2B (DNA topoisomerase II beta)
- ARL6IP1 (ARL6 interacting reticulophagy regulator 1)
- CCDC88A (coiled-coil and HOOK domain protein 88A)
- NT5C3A (5'-nucleotidase, cytosolic IIIA)
- MXI1 (MAX interactor 1, dimerization protein)
- PGAP1 (post-GPI attachment to proteins inositol deacylase 1)
- MTMR7 (myotubularin related protein 7)
- NCKAP1 (NCK associated protein 1)
- HNRNPA2B1 (heterogeneous nuclear ribonucleoprotein A2/B1)
- ERO1A (endoplasmic reticulum oxidoreductase 1 alpha)
- NPEPPS (aminopeptidase puromycin sensitive)
- SNAPC3 (small nuclear RNA activating complex polypeptide 3)
- JAM3 (junctional adhesion molecule 3)
- PRKDC (protein kinase, DNA-activated, catalytic subunit)
- PCM1 (pericentriolar material 1)
- PDK3 (pyruvate dehydrogenase kinase 3)
- RPL6 (ribosomal protein L6)
- ROBO1 (roundabout guidance receptor 1)
- HSP90AB1 (heat shock protein 90 alpha family class B member 1)
- RPS3 (ribosomal protein S3)
- DYRK1A (dual specificity tyrosine phosphorylation regulated kinase 1A)
- PPP6R3 (protein phosphatase 6 regulatory subunit 3)
- ILF3 (interleukin enhancer binding factor 3)
- AFF1 (ALF transcription elongation factor 1)
- USP3 (ubiquitin specific peptidase 3)
- ATAD2 (ATPase family AAA domain containing 2)
- VGF (VGF nerve growth factor inducible)
- BNIP3 (BCL2 interacting protein 3)
- PBK (PDZ binding kinase)
- KNL1 (kinetochore scaffold 1)
- PAICS (phosphoribosylaminoimidazole carboxylase and phosphoribosylaminoimidazolesuccinocarboxamide synthase)
- SLF1 (SMC5/6 complex localization factor 1)
- KMT2E (lysine methyltransferase 2E (inactive))
- BBX (BBX high mobility group box domain containing)
- MARCHF6 (membrane associated ring-CH-type finger 6)
- RPL37A (ribosomal protein L37a)
- LUC7L3 (LUC7 like 3 pre-mRNA splicing factor)
- ATP8B1 (ATPase phospholipid transporting 8B1)
- CCNY (cyclin Y)

Decreased expression (100):
NRG1 GPC6 NALF1 ADARB2 RIMS2 RORA SNTG1 MCL1 EGR1 ZBTB20 DOCK5 MCTP1 CAMK1D TSHZ2 EFNA5 STXBP5 KIF26B KCNB2 GRIK1 PTCHD4 NBEA HSP90B1 GBE1 GPC5 NKAIN2
STC1 ESRRG SGIP1 SMYD3 ST18 ZSWIM6 ERRFI1 GMDS SETX EPHA6 CACNA1A KLHL29 SDK1 PELI2 IGFBP5 KCNMB3 EYA2 RABGEF1 MYT1L NCKAP5 MYCBP2 PITPNC1 COL22A1 MAP1B NDRG1
ASIC2 TOP1 CNKSR3 SVIL TUSC3 NELL1 CDK13 NAV2 ANKRD36C PRG2 BIRC6 FGF14 PHLDA1 HM13 TBC1D22A ZFHX3 EXT1 MDGA2 ASPH CHGB SCFD2 EGFR ARIH1 HOMER1 GOLGB1
LINGO2 CNTNAP2 GPATCH2L ANKRD17 LSAMP TOX SLC38A2 TFPI IGFBP2 APP DGKD BCL2 ATF6 HNRNPC CACNA1D FNDC3A SEC31A CACNA2D1 ZNF804A LRFN2 P4HB UGGT2 GDAP1 RPTOR STAT3

Gene set: Fostamatinib (disodium hexahydrate)_SHP-77
Fostamatinib (disodium hexahydrate) perturbation in SHP-77 cell line (Tahoe Therapeutics)
